# BRD-K17075857_-666_MCF7_6.0_h_10.0_um

Organism: Homo sapiens
Source: Harmonizome dataset LINCS L1000 CMAP Signatures of Differentially Expressed Genes for Small Molecules
Set type: small molecule perturbation
Association: gene-small molecule associations by differential expression of gene following small molecule perturbation
Measurement: gene expression by L1000 assay

Increased expression (53):
- 1060P11.3
- ABHD4 (abhydrolase domain containing 4, N-acyl phospholipase B)
- ACKR3 (atypical chemokine receptor 3)
- ADGRG2 (adhesion G protein-coupled receptor G2)
- AK1 (adenylate kinase 1)
- AKR1B10 (aldo-keto reductase family 1 member B10)
- AKR1C2 (aldo-keto reductase family 1 member C2)
- AKR1C3 (aldo-keto reductase family 1 member C3)
- ASNS (asparagine synthetase (glutamine-hydrolyzing))
- ASS1 (argininosuccinate synthase 1)
- CD55 (CD55 molecule (Cromer blood group))
- CHAC1 (ChaC glutathione specific gamma-glutamylcyclotransferase 1)
- COL14A1 (collagen type XIV alpha 1 chain)
- CSRP1 (cysteine and glycine rich protein 1)
- CXCL8 (C-X-C motif chemokine ligand 8)
- CYB5A (cytochrome b5 type A)
- DDIT3 (DNA damage inducible transcript 3)
- DDIT4 (DNA damage inducible transcript 4)
- DUSP1 (dual specificity phosphatase 1)
- DUSP6 (dual specificity phosphatase 6)
- ENPP1 (ectonucleotide pyrophosphatase/phosphodiesterase 1)
- FTH1 (ferritin heavy chain 1)
- GCH1 (GTP cyclohydrolase 1)
- GCLM (glutamate-cysteine ligase modifier subunit)
- HILPDA (hypoxia inducible lipid droplet associated)
- HMOX1 (heme oxygenase 1)
- HSPB8 (heat shock protein family B (small) member 8)
- INSIG1 (insulin induced gene 1)
- ITPR3 (inositol 1,4,5-trisphosphate receptor type 3)
- LPAR2 (lysophosphatidic acid receptor 2)
- MAP7 (microtubule associated protein 7)
- MORC4 (MORC family CW-type zinc finger 4)
- NRG1 (neuregulin 1)
- P3H2 (prolyl 3-hydroxylase 2)
- PAWR (pro-apoptotic WT1 regulator)
- PHGDH (phosphoglycerate dehydrogenase)
- PIR (pirin)
- PLPP2 (phospholipid phosphatase 2)
- PNMA2 (PNMA family member 2)
- SEL1L3 (SEL1L family member 3)
- SERPINA1 (serpin family A member 1)
- SERPINE2 (serpin family E member 2)
- SERPINH1 (serpin family H member 1)
- SIK1 (salt inducible kinase 1)
- SLC2A3 (solute carrier family 2 member 3)
- SLC30A1 (solute carrier family 30 member 1)
- SLC3A2 (solute carrier family 3 member 2)
- SLC7A11 (solute carrier family 7 member 11)
- TRIM16 (tripartite motif containing 16)
- TSC22D3 (TSC22 domain family member 3)
- TSKU (tsukushi, small leucine rich proteoglycan)
- TUSC3 (tumor suppressor candidate 3)
- TXNRD1 (thioredoxin reductase 1)

Decreased expression (15):
ADH1B, FHL1, GPD1L, GPRC5B, GYPC, IGFBP5, IGLV2-23, MAOA, MPPED2, NMU, NT5DC2, RAB31, RGS10, SLC26A2, TGFBR3
